12,13-EODE-1108
Homo sapiens, Harmonizome dataset CMAP Signatures of Differentially Expressed Genes for Small Molecules

Set type: small molecule perturbation
Association: gene-small molecule associations by differential expression of gene following small molecule perturbation
Measurement: gene expression by microarray

Increased expression (99):
AIRIM, ANXA11, AOX1, AREG, ARHGAP12, ARHGEF2, ARHGEF9, ARMCX1, ATM, ATP6V0E1, ATXN1, BAG2, CAMTA1, CCS, CDK8, CEP43, CEP63, CLMN, CRISPLD2, CYP26A1, DAAM1, DEGS1, DHRS3, DNM1, DOP1B,
E2F5, EFHD2, EIF2S1, EIF4E, EPAS1, FAM174B, FAM30A, FEZ1, FGD6, GMDS, GPRC5A, HDLBP, HERC4, HSDL2, IL13RA1, IL6ST, ISOC1, ITCH, ITM2B, JADE1, KAZN, KCNJ3, KLHL20, KLK6, MAP3K12,
MAP9, MAPKAPK5-AS1, MARK3, MRPL19, MTA1, NR2F2, NSFL1C, OTUD3, PBLD, PCTP, PDCD4, PDS5B, PLCG2, PLXND1, POLR3G, PSME3, PUM1, RAI14, RAP1GAP, RECK, RECQL, RESF1, RNF24, RRP15, RSL1D1,
SCNN1A, SESN1, SIGIRR, SIKE1, SKAP2, SLC16A1, SLC35D2, SMARCC2, SMC2, SOX13, SPANXC, ST13, TGFBI, TGFBR2, TMF1, TOB2, UBE2D1, UBL3, UGGT2, URB2, USP6NL, UTP25, VDAC3, ZNF451

Decreased expression (100):
- TRMT112 (tRNA methyltransferase activator subunit 11-2)
- TRAPPC2 (trafficking protein particle complex subunit 2)
- DOCK1 (dedicator of cytokinesis 1)
- SMG9 (SMG9 nonsense mediated mRNA decay factor)
- IGBP1 (immunoglobulin binding protein 1)
- ECHDC1 (ethylmalonyl-CoA decarboxylase 1)
- ZDHHC4 (zDHHC palmitoyltransferase 4)
- SMARCAL1 (SNF2 related chromatin remodeling annealing helicase 1)
- FAM193B (family with sequence similarity 193 member B)
- POLG2 (DNA polymerase gamma 2, accessory subunit)
- CDK5 (cyclin dependent kinase 5)
- LOC642236
- C1orf115 (chromosome 1 open reading frame 115)
- FOXJ2 (forkhead box J2)
- MKS1 (MKS transition zone complex subunit 1)
- SNRNP25 (small nuclear ribonucleoprotein U11/U12 subunit 25)
- TMEM243 (transmembrane protein 243)
- EGR3 (early growth response 3)
- LUC7L (LUC7 like)
- GAB2 (GRB2 associated binding protein 2)
- NMU (neuromedin U)
- TIMM22 (translocase of inner mitochondrial membrane 22)
- KIF20A (kinesin family member 20A)
- METTL1 (methyltransferase 1, tRNA methylguanosine)
- DPM3 (dolichyl-phosphate mannosyltransferase subunit 3, regulatory)
- ARAF (A-Raf proto-oncogene, serine/threonine kinase)
- METTL16 (methyltransferase 16, RNA N6-adenosine)
- RASSF1 (Ras association domain family member 1)
- RANBP6 (RAN binding protein 6)
- DRAP1 (DR1 associated protein 1)
- NDEL1 (nudE neurodevelopment protein 1 like 1)
- ZXDC (ZXD family zinc finger C)
- H2BC10 (H2B clustered histone 10)
- FSD1 (fibronectin type III and SPRY domain containing 1)
- ATP1B3 (ATPase Na+/K+ transporting subunit beta 3)
- CHEK2 (checkpoint kinase 2)
- KLF3 (KLF transcription factor 3)
- CADPS2 (calcium dependent secretion activator 2)
- LAMA5 (laminin subunit alpha 5)
- SQOR (sulfide quinone oxidoreductase)
- UFSP2 (UFM1 specific peptidase 2)
- ZNF32 (zinc finger protein 32)
- ABCB7 (ATP binding cassette subfamily B member 7)
- INPP5A (inositol polyphosphate-5-phosphatase A)
- PIGL (phosphatidylinositol glycan anchor biosynthesis class L)
- KLC2 (kinesin light chain 2)
- RPS6KA4 (ribosomal protein S6 kinase A4)
- ZNF580 (zinc finger protein 580)
- HOOK1 (hook microtubule tethering protein 1)
- GRAMD2B (GRAM domain containing 2B)
- CPTP (ceramide-1-phosphate transfer protein)
- PODXL (podocalyxin like)
- EXD2 (exonuclease 3'-5' domain containing 2)
- EVL (Enah/Vasp-like)
- USP5 (ubiquitin specific peptidase 5)
- MAP7D1 (MAP7 domain containing 1)
- PAQR4 (progestin and adipoQ receptor family member 4)
- ACVR1 (activin A receptor type 1)
- HIRIP3 (HIRA interacting protein 3)
- DMTF1 (cyclin D binding myb like transcription factor 1)
- ZMAT5 (zinc finger matrin-type 5)
- SYNGR3 (synaptogyrin 3)
- SARAF (store-operated calcium entry associated regulatory factor)
- AUH (AU RNA binding methylglutaconyl-CoA hydratase)
- BLOC1S1 (biogenesis of lysosomal organelles complex 1 subunit 1)
- ZNF665 (zinc finger protein 665)
- RAB32 (RAB32, member RAS oncogene family)
- SLC2A10 (solute carrier family 2 member 10)
- SH2B2 (SH2B adaptor protein 2)
- SNUPN (snurportin 1)
- MAP6D1 (MAP6 domain containing 1)
- RABGGTA (Rab geranylgeranyltransferase subunit alpha)
- FN3KRP (fructosamine 3 kinase related protein)
- ULK1 (unc-51 like autophagy activating kinase 1)
- CBY1 (chibby 1, beta catenin antagonist)
- TBC1D12 (TBC1 domain family member 12)
- CCNT1 (cyclin T1)
- MAGOHB (mago homolog B, exon junction complex subunit)
- SDF2 (stromal cell derived factor 2)
- DPF2 (double PHD fingers 2)
- OSGEPL1 (O-sialoglycoprotein endopeptidase like 1)
- CSGALNACT2 (chondroitin sulfate N-acetylgalactosaminyltransferase 2)
- RRP1 (ribosomal RNA processing 1)
- GTPBP2 (GTP binding protein 2)
- ST6GALNAC2 (ST6 N-acetylgalactosaminide alpha-2,6-sialyltransferase 2)
- IGSF1 (immunoglobulin superfamily member 1)
- ACOT8 (acyl-CoA thioesterase 8)
- C1orf35 (chromosome 1 open reading frame 35)
- GCHFR (GTP cyclohydrolase I feedback regulator)
- ARRB2 (arrestin beta 2)
- RANBP17 (RAN binding protein 17)
- AOPEP (aminopeptidase O (putative))
- ZNF623 (zinc finger protein 623)
- CDIPT (CDP-diacylglycerol--inositol 3-phosphatidyltransferase)
- ZFYVE16 (zinc finger FYVE-type containing 16)
- POTEKP (POTE ankyrin domain family member K, pseudogene)
- LRPAP1 (LDL receptor related protein associated protein 1)
- PJA1 (praja ring finger ubiquitin ligase 1)
- SERPINH1 (serpin family H member 1)
- PRAF2 (PRA1 domain family member 2)
